CHEMBL1597046
Homo sapiens, Enrichr library Proteomics Drug Atlas 2023

Set type: proteins whose abundance changes after treatment with a compound
Resource: https://www.nature.com/articles/s41587-022-01539-0

Up-regulated or higher (147):
- CEPT1 (choline/ethanolamine phosphotransferase 1)
- TSPAN4 (tetraspanin 4)
- IL17RB (interleukin 17 receptor B)
- PEMT (phosphatidylethanolamine N-methyltransferase)
- PUM1 (pumilio RNA binding family member 1)
- HMCN1 (hemicentin 1)
- OSBPL1A (oxysterol binding protein like 1A)
- ZNF581 (zinc finger protein 581)
- ZNF444 (zinc finger protein 444)
- PLAUR (plasminogen activator, urokinase receptor)
- KCNAB1 (potassium voltage-gated channel subfamily A regulatory beta subunit 1)
- LRRC45 (leucine rich repeat containing 45)
- MFSD6 (major facilitator superfamily domain containing 6)
- RASSF5 (Ras association domain family member 5)
- RGN (regucalcin)
- ZSCAN31 (zinc finger and SCAN domain containing 31)
- IFT70B (intraflagellar transport 70B)
- ZNF320 (zinc finger protein 320)
- CRY2 (cryptochrome circadian regulator 2)
- MTRES1 (mitochondrial transcription rescue factor 1)
- BAK1 (BCL2 antagonist/killer 1)
- ZNF446 (zinc finger protein 446)
- SNX24 (sorting nexin 24)
- FOXJ2 (forkhead box J2)
- FER1L5 (fer-1 like family member 5)
- SELENOK (selenoprotein K)
- SATB2 (SATB homeobox 2)
- BSN (bassoon presynaptic cytomatrix protein)
- E2F1 (E2F transcription factor 1)
- ELOB (elongin B)
- CCDC167 (coiled-coil domain containing 167)
- DESI1 (desumoylating isopeptidase 1)
- MED30 (mediator complex subunit 30)
- IFT52 (intraflagellar transport 52)
- DPY19L2 (dpy-19 like 2)
- OGFOD2 (2-oxoglutarate and iron dependent oxygenase domain containing 2)
- KDM4D (lysine demethylase 4D)
- DDTL (D-dopachrome tautomerase like)
- CARD19 (caspase recruitment domain family member 19)
- MYH7B (myosin heavy chain 7B)
- CYP24A1 (cytochrome P450 family 24 subfamily A member 1)
- DCLRE1A (DNA cross-link repair 1A)
- MIEF1 (mitochondrial elongation factor 1)
- RGL2 (ral guanine nucleotide dissociation stimulator like 2)
- FAM89A (family with sequence similarity 89 member A)
- STK40 (serine/threonine kinase 40)
- DNPH1 (2'-deoxynucleoside 5'-phosphate N-hydrolase 1)
- PRKCH (protein kinase C eta)
- OSGIN1 (oxidative stress induced growth inhibitor 1)
- TCF19 (transcription factor 19)
- EPDR1 (ependymin related 1)
- S100A5 (S100 calcium binding protein A5)
- ZNF35 (zinc finger protein 35)
- DFFB (DNA fragmentation factor subunit beta)
- MED12L (mediator complex subunit 12L)
- POLR1D (RNA polymerase I and III subunit D)
- CRYBG2 (crystallin beta-gamma domain containing 2)
- AKR1C3 (aldo-keto reductase family 1 member C3)
- MSRB2 (methionine sulfoxide reductase B2)
- METTL8 (methyltransferase 8, tRNA N3-cytidine)
- PPT2 (palmitoyl-protein thioesterase 2)
- CTDSP1 (CTD small phosphatase 1)
- PLEKHH1 (pleckstrin homology, MyTH4 and FERM domain containing H1)
- MYO9A (myosin IXA)
- PGGHG (protein-glucosylgalactosylhydroxylysine glucosidase)
- HMOX1 (heme oxygenase 1)
- PITX1 (paired like homeodomain 1)
- ZNF692 (zinc finger protein 692)
- ANGEL1 (angel homolog 1)
- MAP2K5 (mitogen-activated protein kinase kinase 5)
- HACD1 (3-hydroxyacyl-CoA dehydratase 1)
- PPP1R15B (protein phosphatase 1 regulatory subunit 15B)
- TIGD2 (tigger transposable element derived 2)
- KDELR2 (KDEL endoplasmic reticulum protein retention receptor 2)
- NBPF20 (NBPF member 20)
- VKORC1 (vitamin K epoxide reductase complex subunit 1)
- INPP5E (inositol polyphosphate-5-phosphatase E)
- SNRPF (small nuclear ribonucleoprotein polypeptide F)
- GPD1 (glycerol-3-phosphate dehydrogenase 1)
- DHDDS (dehydrodolichyl diphosphate synthase subunit)
- CCDC170 (coiled-coil domain containing 170)
- R3HDM4 (R3H domain containing 4)
- AGRN (agrin)
- CORO2A (coronin 2A)
- LYST (lysosomal trafficking regulator)
- SPIN2B (spindlin family member 2B)
- BICRAL (BICRA like chromatin remodeling complex associated protein)
- NFE2L2 (NFE2 like bZIP transcription factor 2)
- KPTN (kaptin, actin binding protein)
- DPF1 (double PHD fingers 1)
- GMCL1 (germ cell-less 1, spermatogenesis associated)
- RALGAPA2 (Ral GTPase activating protein catalytic subunit alpha 2)
- RPGR (retinitis pigmentosa GTPase regulator)
- HPS4 (HPS4 biogenesis of lysosomal organelles complex 3 subunit 2)
- METAP1D (methionyl aminopeptidase type 1D, mitochondrial)
- SON (SON DNA and RNA binding protein)
- BOK (BCL2 family apoptosis regulator BOK)
- NEIL1 (nei like DNA glycosylase 1)
- TNFRSF21 (TNF receptor superfamily member 21)
- UBE2E2 (ubiquitin conjugating enzyme E2 E2)
- KCTD17 (potassium channel tetramerization domain containing 17)
- FBXW2 (F-box and WD repeat domain containing 2)
- USP53 (ubiquitin specific peptidase 53)
- FOXO1 (forkhead box O1)
- PET100 (PET100 cytochrome c oxidase chaperone)
- CYP4F11 (cytochrome P450 family 4 subfamily F member 11)
- PTTG1IP (PTTG1 interacting protein)
- AMN1 (antagonist of mitotic exit network 1 homolog)
- KGD4 (alpha-ketoglutarate dehydrogenase subunit 4)
- LYRM7 (LYR motif containing 7)
- KCTD12 (potassium channel tetramerization domain containing 12)
- ZNF107 (zinc finger protein 107)
- SCAND1 (SCAN domain containing 1)
- SUCO (SUN domain containing ossification factor)
- SPIRE1 (spire type actin nucleation factor 1)
- FKBP14 (FKBP prolyl isomerase 14)
- MRPS14 (mitochondrial ribosomal protein S14)
- FTL (ferritin light chain)
- FRMPD1 (FERM and PDZ domain containing 1)
- NKX2-8 (NK2 homeobox 8)
- ADAT2 (adenosine deaminase tRNA specific 2)
- PRDM16 (PR/SET domain 16)
- ASB13 (ankyrin repeat and SOCS box containing 13)
- IGFBP6 (insulin like growth factor binding protein 6)
- SUGCT (succinyl-CoA:glutarate-CoA transferase)
- GJB3 (gap junction protein beta 3)
- ULBP1 (UL16 binding protein 1)
- PIGG (phosphatidylinositol glycan anchor biosynthesis class G (EMM blood group))
- ZNF7 (zinc finger protein 7)
- MVB12B (multivesicular body subunit 12B)
- FHL2 (four and a half LIM domains 2)
- PPIL2 (peptidylprolyl isomerase like 2)
- NFYB (nuclear transcription factor Y subunit beta)
- FRK (fyn related Src family tyrosine kinase)
- PNKD (PNKD metallo-beta-lactamase domain containing)
- VAMP4 (vesicle associated membrane protein 4)
- CPAP (centrosome assembly and centriole elongation protein)
- AGTRAP (angiotensin II receptor associated protein)
- TRIM16 (tripartite motif containing 16)
- PEX16 (peroxisomal biogenesis factor 16)
- RPS4Y1 (ribosomal protein S4 Y-linked 1)
- PLEKHJ1 (pleckstrin homology domain containing J1)
- FAT4 (FAT atypical cadherin 4)
- TRIM44 (TRIM family member 44)
- PSMD4 (proteasome 26S subunit ubiquitin receptor, non-ATPase 4)
- MRM2 (mitochondrial rRNA methyltransferase 2)
- LRIG2 (leucine rich repeats and immunoglobulin like domains 2)

Down-regulated or lower (145):
SCAMP4 XTBD1 ZNF823 LRP12 MTFR1 SELENOW EVL ASAP3 EREG NUDT18 TUBAL3 PCNX1 TMEM134 DXO SP100 CD320 LSM10 DTX2 MASTL TRANK1 RNASET2 TSPAN31 ZNF189 CENPP COX7A2
JPT1 APEX2 B3GNT3 PEX7 MVK KLHL25 ARL4A DMD DUSP11 CFAP58 EIF2B4 GORAB RGS12 MIPOL1 COL17A1 MRPL52 POLQ TTN SGSH TANC2 WNK2 TEX15 SPRTN ZDHHC2 MIGA2
TNFRSF10D PGK2 TMEM94 VAMP8 TROAP MIF4GD DCAF11 CHCHD1 PLXNA3 SDR16C5 MYBPC1 ARHGEF4 MTF1 CCDC112 PRAF2 AMOTL1 CCDC102A ZNF264 SULF2 ZNF174 MYL9 HEXD ERBB3 RAB33B CACNA1E
PCGF3 RCAN3 INPP5K IFT88 FANCL ADGRF1 NEK3 MT1X DESI2 KMT2B ZSCAN32 DENND3 LRP4 CLIC3 PBLD MAF1 BACH2 NCAM1 MANF KLHL23 PPP1R2B CCDC150 GLMP SAXO6 RFXAP
MRPL57 ZNF367 NAV2 MGAT4B GPR161 ZBTB45 PML CDK1 RNFT2 HBA1 SERF2 ZNF653 CBR3 MCTP2 DNAJB2 LGALSL SNCA NOL12 EEF2KMT SEMA4G RABEP2 LRRC58 ENO1 DNAH5 DHRS11
ZFP62 SGSM3 SLC35B1 HMGB1 ARSK PIP4P2 GK5 RITA1 TMBIM6 MRPS33 PCDHGA10 CCDC158 MLXIPL PARP8 BORCS6 CDC26 ATP2C2 FN1 MEAF6 CCNDBP1
